Screen: Cell-essential genes in A-375
Species: Homo sapiens
Database: BioGRID ORCS
Cells: A-375 (Melanoma Cell Line)
Setup: Timecourse, 14 Days
Phenotype: cell proliferation
Library: GECKO (CRISPRn, knockout, Cas9)
Format: Pool, negative selection
Genes scored: 1000
Analysis: Log2 Fold Change (L2FC)
Study: Shalem O (2014), PMID 24336571

Hits (1000):
RPS19, TCOF1, NIP7, CARS2, RPL7, ARL17A, RPS18, RPS11, RPL32, DENR, RPL6, ADSL, DNM2, ACTL6A, PPAN, NT5C1B3RDH14, ENO1, DOLK, ASH2L, SNRPF, RPL26, GABPA, VOPP1, RSL1D1, RRAGA,
URB1, MRPL57, NAA30, KPNB1, RPL39, EIF2B5, XRN1, LSM2, MASP2, DEFB131A, LSM7, SNU13, RPS15A, EEF1A1, RBX1, PTPMT1, CCDC146, NELFB, VPS25, RPL8, POLR2I, NHP2, OR5M3, SDAD1, DNAJA3,
IMP4, MOAP1, NUTF2, PTPN23, RPL14, RP113110H1.2, TPT1, COPS3, HARS1, ATP6V0C, CCNH, RPL7A, COL25A1, EEF2, EEFSEC, LGALS8, SFPQ, EIF2S3, COPB1, RBMX2, POLR3H, RPL10, TMLHE, TUBG1, ANKRD30A,
KCNJ16, ZNF207, PTRH2, CAPZB, HNRNPU, YEATS2, RPL37, RPF1, SUMO2, ACACA, CAPZA1, FARSB, CTDP1, SS18L2, CENPI, PRPF38B, SF3B1, MAPK1, MOCS3, POP7, UTP18, ME3, PSMC2, TBC1D2B, MRPL17,
PIGW, RPL30, GFM1, APPL1, PRAMEF18, THOC2, DCPS, RPS21, POLR2L, DPPA3, PRAMEF11, TBCC, MRPS12, EFTUD2, BEX1, NOL6, HNRNPK, SNRNP70, RPL4, H3-3B, MATR3, RPL38, PGD, DAP3, TSR1,
SMC1A, RPL9, RPS12, SNRNP200, POLR1H, TFAM, TLN1, CHST7, RFK, VARS1, WT1, PDAP1, WARS2, OCM, TEX14, OR7C2, SNAP23, FURIN, C19orf25, RACK1, PCF11, PEX39, DHX15, NUP88, EIF2S1,
PET117, PPP2CA, CMPK1, RAE1, UTP4, DDX42, POLR3A, RPS5, RUVBL2, KHDRBS1, UBQLN3, SART3, CTU2, EXOSC9, EIF3D, FOSL1, MTREX, NSL1, PKD2L2, COX17, RAB3GAP1, SBDS, HSD17B10, RPL34, MRPL41,
KIF23, BRIP1, PSMA3, MYO18A, OR5K3, PCNA, COX4I1, SVBP, SLC26A7, GJA3, PMF1, ZPR1, ARHGAP11A, INTS8, COX5B, BCL2L23PABPN1, ATP6AP2, FNTB, MTA3, TDRD10, TSG101, HSP90B1, KIF2A, MED14, ANKRD49,
PSMB4, COX5A, PCBP1, FCF1, TINF2, LAMTOR3, RPL11, MDM2, CTNNBL1, RPL15, SOX10, TUBGCP3, KDSR, HSPA8, MAD2L1, ZFHX3, DYNLL1, ELP5, NGDN, CENPC, POLR3K, KRI1, DNAJB1, SLC35H1, SAE1,
NR1I3, NKAP, TBCA, CABIN1, HJURP, TRMT112, ZNF529, RPS27A, ARMC7, AGAP6, POLR1B, CIAO2B, PMVK, CSNK2B, KPNA4, RPL13, RPL35A, CUL1, SUPT6H, RPS3, RRP1, SF1, IL9, BUB1, YY1,
SMARCA5, PSMD12, RANBP1, PSMB1, WDR74, RPL13A, BUD31, CDC45, PPA1, RPS14, NOC4L, CCDC59, EXOSC8, POLR2E, DGCR8, TOR1AIP1, EXOSC5, CSTF3, USP1, ANAPC7, MDN1, GAPDH, ST13, CCDC73, TERF2,
NOL12, DBR1, RBBP5, KNL1, ARL2, ISCA2, MTHFD1, RFC5, THAP12, UBC, CHTF8, MORF4L1, CAD, HDAC3, DDX56, PPP1R8, PSMB3, VCP, RAB1B, KRT18, EIF3H, MRPS21, AFG2A, SF3B5, DHX36,
CTDSPL, HYPK, MND1, CHEK1, PSMB2, HSCB, PFN1, GTPBP4, TRAPPC4, TSEN54, RAPGEF6, CDCA8, ATP2A2, PSMA6, COX6B1, CDK11A, SNRPD3, TSLIG1, MRTO4, AP3B1, INTS6, EIF6, RPLP0, CDAN1, ZFAND1,
RSL24D1, SRSF10, CINP, PES1, EIF1AD, SKP1, CLEC10A, POLR2D, EIF1, WDR83, SOD1, SRSF3, TAF3, SNRPC, HMGCS1, HSPD1, PPA2, PFDN6, NDUFB10, IRS2, MED21, CRCP, SCO2, LYRM4, NDUFB9,
WDR55, PSMD6, C10orf55, SNAPC2, TRAIP, FBL, SRSF11, DIMT1, NIFK, NOP16, CWC25, FSCN1, UBE2M, SRP54, RPA3, SMCO4, AMD1, PTK2, PRRG4, SFXN4, DHX8, SMC2, ACY1, GPN3, SOCS3,
NTN4, UTP14A, CHORDC1, RBM48, MRPS27, DDX41, MARS2, PSME3, CENPE, VPS54, C1orf21, AURKA, NUCLEOLIN, RNGTT, RPS20, PRIM1, CERS1, SRRM1, RPS9, POLR3B, MPLKIP, UFD1, ATP6AP1, ZMYND8, CCDC7,
ABHD11, CCNA2, GABPB1, HIVEP3, BRD2, DCTN4, BUB3, CDS2, UGGT2, AC021066.1, ROMO1, DPY30, ALG2, C21orf91, RPAIN, PSMG3, METTL14, NLE1, BLOC1S6, EIF2S2, SNAPC4, PSMC3, FCGR1A, RPP38-DT, ELMOD3,
PFDN4, EIF3A, GPN1, MRPL53, VMP1, SMIM3, ENTHD1, TMEM243, ANAPC4, OSER1, SIRAL1, ZNF662, ASXL3, COPB2, REV3L, EMC7, PGP, ACTR6, CNPY2, MIX23, DDX43, NUP93, MCM3AP, POLE2, PHTF2,
SERAC1, SOD2, SERPINH1, RFC3, PLK1, CD36, POLR1A, RABGGTB, GEMIN5, COG1, RPL24, YBEY, SLC25A26, PKM, AP2M1, DDX1, NOD1, ZW10, NAA50, CEP152, ATAD1, CDK9, TRMT6, EIF4E, YPEL1,
HEATR1, TXNRD3, TRIAP1, TOR1B, OR5AR1, VPS36, PIK3C3, MAX, INO80E, STX18, SNRPG, DIPK2B, ARPC4, MIOS, FMO5, RPA1, RBMX, VAC14, COASY, TPR, IGBP1, DIS3, CRKL, IL36G, CUL2,
POLRMT, GCSH, PDRG1, NRF1, EIF5, LIPT1, DTYMK, TMEM258, RPS8, AP2B1, ELAC2, USP24, TRAPPC11, LAS1L, ORC6, ATP6V0D1, PSMB6, CENPW, RAN, ARGLU1, ZWINT, CD2, RPAP3, PPP1R37, BCAS2,
NR2C2AP, GINS3, CTU1, PFDN2, CCT6B, DCLRE1B, THAP1, EPHB6, ZC3H11D, SRM, CCT6A, CNIH4, VCL, TIPRL, EXOSC1, GINS2, POLR2G, SMU1, TAF1C, ATP10B, EIF5A, PSMD14, TARS1, SIAE, CIAO1,
VPS4A, RBBP6, DHX9, POLD3, UQCC1, RRP9, MRC1, MAP3K2, CNOT9, SF3A2, TMED3, PRPF4, CTDSP2, KHSRP, RPL36, EXOSC10, MRPS18C, NFS1, SGSM3, MRPL36, RPL19, ARMH1, CCT8, ACO2, MFAP1,
FERMT2, S100G, FXN, NME5, KLF1, EIF3B, SLC35D1, TSEN34, FAM185A, YARS2, VN1R2, SETDB1, ARIH1, VPS13D, ANAPC1, HAPSTR1, WWTR1, CEBPZ, ELOB, NDUFA2, STX5, RPL5, U2AF1L4, FARSA, MAT2A,
SGF29, NBR1, S100PBP, PSMD2, CIT, TUBGCP4, POLG2, MASTL, PSMC5, TRA2B, FUS, LMLN, XRCC4, XPO1, KRTCAP2, ERICH4, RRP1B, SLC25A3, TCP1, TNFSF123TNFSF13, PHF5A, ACTR2, PRMT5, NUDCD3, SPTLC1,
SLC6A20, NSA2, EIF1AX, CFHR4, ATG5, SRCAP, HAUS1, HEMK2, ATR, AHSA2P, EIF3E, 10638, UBLCP1, MRPL13, RPLP2, SLC39A7, TRIM59, UQCRFS1, DR1, CKAP2, TAF5, SRSF1, FBXW11, VPS28, PGM5,
F11, NUP58, PMPCB, UFM1, PHB2, HMGCR, SMG1, ZNF687, DCTN5, PPP2R1A, KIAA0586, CCT4, EMC6, RPP21, IPO11, NFYB, EIF4ENIF1, SPOUT1, LSM11, VRK1, TBC1D8B, MNAT1, NSMCE3, BBX, SEC61B,
OR5H14, ACTL6B, RCL1, CSF3R, NOP14, RPL18, MMS22L, UBA52, SMG7, TWNK, INTS4, FAM193B, PRMT1, DNM1L, POTEG, RPE, ALG11, NCOA6, HNRNPC, DEF8, POLR2F, EXOC7, TLCD1, PPP2R3C, CCDC80,
HYOU1, PXDN, PRPF19, TXN2, NUBP2, MPDU1, LIMS1, CRIPTO, ABCB7, RAB5A, GTF2A2, PRPF6, ECD, LSG1, RCC1, ATP5ME, SERPINE2, EIF5B, PMM2, HCFC1, PPP1R10, ADGRB3, SNRNP48, PABPN1, GFM2,
EPS15L1, RPS4X, BARD1, GS13211B7.1, RANBP3L, TRIR, PSMA4, CDC16, SFSWAP, RER1, BOD1L1, FPGT, G6PD, MBD6, TIRAP, FLI1, KIF11, GINS1, ATP5F1B, GNL2, MRPL12, CHMP3, PWP2, PPP4C, ZNF513,
AKIRIN2, TICRR, ZFC3H1, CHKA, MAPK10, LAMA2, UTP3, MED11, RPRD1B, AWAT1, RBM39, MCMBP, ZNHIT6, CENPH, HAUS5, CEP295, RABGEF1, ENOPH1, FANCM, FPGS, CRACR2B, DNAJC17, ASB11, ORC3, MTOR,
HAUS3, CHMP2A, SPICE1, COPS6, ZNHIT2, SNRNP25, RPS13, M6PR, GUF1, CFAP20DC, PPP1R12A, RPL28, CFAP298, RAB6C, WARS1, TDO2, CNKSR2, TUBB, CISD2, SKA1, IL32, PARP14, BRAT1, OR2A5, ATP6V0B,
HINFP, KCTD15, NDUFB2, PBRM1, ANXA10, NOP10, TMEM106B, NOP58, TMX2, PSMD8, EIF2B1, PTPDC1, MMD2, MROH2B, STXBP3, TOMM22, CEP192, HAUS7, OVGP1, SCD, MRPS16, RFT1, SEPHS2, IRAG2, TSPAN33,
MED26, NCAPG, PPCDC, CSTL1, RRP8, HNRNPDL, TOR1AIP2, SMC5, LRRC55, TIMM29, PARN, ARPC3, DDB1, WDR33, LCE1A, U2AF1, HSDL2, CCNYL1, ZNHIT1, ORC5, TAF7, HORMAD2, BFSP1, STT3A, NDOR1,
RRP15, HM13, MCM6, SPDL1, CHPF2, GLRA1, SKIC3, TSLIG3B, NAA38, DHDDS, GTPBP2, CLEC2L, ATMIN, MTRNR2L3, PEA15, NDC80, POLR2A, DDX39B, RNF224, METTL23, C11orf58, GABPB2, MCF2L, ERAL1, HUWE1,
HECTD3, SCAP, IMP3, IFRD1, CSNK1D, CHCHD1, ZNF596, GKAP1, DDX21, MYC, LRR1, GART, RTTN, SLC7A1, PDCD7, MRPS35, KRT71, PSIP1, ZMYND11, TFB2M, RPL29, OSGEP, AGPS, WDR18, SUGP1,
KDM4B, CCDC86, GTF2H5, CAPN9, DCTN6, RNASEH2C, H3C13, RPL27, ZNF407, GINS4, ACSM4, SLC7A4, ZBBX, OR52E2, CDIN1, GJC1, SLC25A5, HNRNPCL1, HNRNPA2B1, HELZ, HNRNPD, SNX22, ANKLE2, WDR24, ATP6V1H,
RPS6, ARPC2, MRPL27, COA5, OR13C5, PADI4, PRPF38A, C8orf82, TOP2A, USP39, WDR70, BRCA2, MCM2, IER5, AHSA1, GEMIN7, EED, SMAD4, MESD, SLC22A25, NSMCE1, BAP1, TMEM237, NEU3, TEN1,
SYS1, TMED10, KLF4, S100A10, NKAPD1, FAM204A, UBL5, METTL16, GTF3C1, ASNS, PKMYT1, MRPL44, NUP35, NPY4R, SMG5, RNF217, CPSF4, AKAP10, WEE1, TOPAZ1, LGALS9C, SUZ12, PSMA7, ALDOA, PAK1IP1,
SYMPK, GNL3L, TXNDC9, UBE3D, GLYCTK, SLC3A2, TAF7L, SMS, SAFB, RP113466G12.4, MLKL, RMP24, CENPA, SMARCB1, RIOK1, POP5, SCAF11, SLC44A2, GRWD1, DMAP1, VRTN, CIAO3, RNF135, SPC24, MINDY2
